Screen: Cell-essential genes in Hs 944.T
Species: Homo sapiens
Database: BioGRID ORCS
Description: To identify gene hits at an FDR < 0.05, ORCS estimated FDRs for the CERES Avana dataset using customized gold-standard positive and negative sets of genes. The custom positive set included genes essential in at least 90% of cell lines in both the CERES Avana dataset (PMID:29083409) and the 10 lines included in Bertomeu et al. (PMID:29038160). The custom negative set included genes essential in zero cell lines from one of the two datasets and in <=10% of the other dataset.
Cells: Hs 944.T (Melanoma Cell Line)
Setup: Timecourse, 21 Days
Phenotype: cell proliferation
Library: Avana (CRISPRn, knockout, Cas9)
Format: Pool, negative selection
Genes scored: 17670
Analysis: CERES
Hit criterion: Score.2 (FDR) < 0.05
Study: Meyers RM (2017), PMID 29083409

Hits (2103):
RAN, PSMD7, UTP4, POLR2L, AIRIM, RPL12, SS18L2, BUB3, PSMB3, RPL37, SNRPF, SARS1, PSMA1, RACK1, POLR2J, DPAGT1, WEE1, RPL23, SNRPB, PSMA6, PSMA3, GINS2, DBR1, ATP6V1B2, SNRNP200,
PAFAH1B1, CHAF1B, CHEK1, KIF11, RRM2, RPL4, ANKLE2, PSMD14, NEDD1, NUDT21, CDK7, SNRPD1, PPWD1, PSMB6, ATP6V0C, RPS20, TRMT112, CPSF4, CCT3, LUC7L3, EEF2, CDC123, FARSB, HNRNPK, MED30,
SRSF2, RPL11, VCP, YARS1, EIF2S1, UTP15, MASTL, WDR82, SMU1, SYS1, DTYMK, CDC16, WDR43, AARS1, RNGTT, RPL9, DDX49, CDCA8, CDC45, DONSON, POLR2E, NIP7, PSMA2, RAD9A, CDK1,
LTO1, POLR3A, RRM1, POLR2A, FBL, ARMC7, TXNL4A, WDR18, CCT4, PRELID1, RPS6, SF3A1, VPS25, PDCD2, NELFB, RUVBL1, RCC1, COPB2, ETF1, FAU, PWP2, MIS18A, POLR3H, ATP2A2, KPNB1,
SRP14, XAB2, DNAJC17, TIMELESS, SNRNP25, DDB1, COPB1, KARS1, PSMB5, ESPL1, GUK1, BUD31, MMS22L, PLK1, XPO1, GINS1, MAK16, ATP6V1F, DYNLRB1, PRPF19, POLR1C, BIRC5, RNPC3, DDX55, DTL,
PUF60, DHX37, TAF6, CDC27, TBC1D3C, PHF5A, LONP1, ALDOA, PDRG1, POP5, MYC, RPS11, EIF3B, PSMA5, RPS29, RPS13, LSM2, CTCF, RPL7, PGD, USP5, LRR1, RFC3, ALG2, RPL18,
SNAPC5, SF3B4, PRPF38A, PSMB4, THAP1, LYRM4, RPLP2, MED11, POLR2I, UBTF, TIMM10, RSL24D1, DNM2, SSU72, ELOB, POLD3, RPLP0, MED8, PCNA, SF3A2, DHDDS, TRRAP, PSMA4, DDX47, POLR3K,
SNAPC1, SRBD1, RUVBL2, SNU13, PELP1, ELP5, RPL8, TCP1, SNRPE, CDC23, FEN1, CIAO1, NOL10, NCAPD3, GPN2, CCT2, DDX56, NUP85, SNRPA1, NEDD8, SFPQ, DUT, TARS1, COPA, PPP2R1A,
RABGGTB, DDX10, RPS16, UBL5, TSR1, YRDC, GGPS1, RPS9, HAUS5, PRPF8, RPS8, POLE2, AFG2B, MTBP, PSMG4, SRSF3, RPA1, PSMD3, CLNS1A, NARS1, CENPW, TXN, PRPF6, CDIPT, PFDN2,
RFC2, RPS15A, NUTF2, TAF1C, ALG11, ARL2, URB1, RPL18A, GARS1, SF1, TINF2, NUP43, BRF2, CIAO3, DYNC1H1, POLR2B, BMS1, ZPR1, ATP6V0B, CDC20, SNRPD2, EIF3I, ANAPC11, RPL19, SBNO1,
POLE, OIP5, PRPF31, SPC24, WDR74, INTS9, TUBGCP2, EIF4A3, TRNT1, RPP21, RPL14, NOP58, EIF5, NSF, NUP93, SRSF7, EXOSC8, ZBTB11, AURKB, RPL10A, RBM14, INTS11, HSPA9, PRMT1, AK6,
U2AF2, RBM22, ANAPC2, SDE2, RAE1, MAD2L2, CHMP6, ISCU, CPSF1, SAE1, WDR77, RABGGTA, CRCP, DHX15, DHX33, RPS28, HSPE1, RPS19, RPS24, ACTL6A, PSMD4, ELP6, GTF2A2, UBE2N, DAD1,
RPL13, ZMAT2, TAMM41, EIF4A1, GEMIN5, GPN1, RPL17, RPL27, SMC2, SEC61A1, NFS1, TPI1, U2AF1, COPG1, CARS1, POLR2C, MCM5, NOC4L, PCBP2, POLR3B, PRMT5, PHB2, MVK, ELL, SAP18,
HINFP, WDR5, OSGEP, MCM7, RPA3, MTREX, DDX54, KRR1, TBC1D3H, RPL27A, TRIAP1, GAPDH, PMPCA, COPS5, GINS4, RPP30, COPS6, DDX41, EIF3A, PRC1, NDC80, POLR1A, CSE1L, NRF1, SUPT5H,
CLTC, YARS2, WDR55, SPOUT1, BUD23, ORC6, DCTN5, UTP20, CNOT3, RPAIN, PRPF38B, PSMC3, ATP6V1A, GPN3, CPSF3, NCAPG, SF3B5, GINS3, EIF3E, SOD1, DMAP1, PSMA7, YJU2, MCM4, ALG1,
CDC42, CENATAC, WBP11, NACA, NHLRC2, BUB1B, CENPN, PPP4C, PRIM1, RNMT, ACTR2, NOP16, LSM7, MARS1, ELP3, RPL3, INTS3, DHX8, HYOU1, POLR2D, XRCC6, HAUS1, RPL24, XRN2, EIF1AD,
PAK1IP1, KIF23, PMVK, TONSL, CHAF1A, TYMS, NRAS, SMG1, PDCD11, PCF11, KIF18A, PAM16, SLC39A7, CFAP298, TRAPPC1, SUPT6H, SNAPC2, EIF3CL, ZCRB1, CSNK2B, CHD4, GSPT1, RMP64, NCBP2, HARS1,
PSMG2, TOMM22, NUS1, H3C15, RBM25, SF3B3, ZNF830, RBBP5, IMP4, RACGAP1, COPZ1, SRP54, RRP12, NOP56, NAT10, RPS25, RPP40, RAD21, BANF1, PSMC5, SLU7, CSTF1, TBCB, TOMM40, RSL1D1,
IMP3, PKM, NMT1, DPH3, METTL16, LSM8, EMC3, ISY1, CDC5L, SEC13, EMC7, ACTR1A, SLC7A6OS, MRGBP, PGS1, CIAO2B, RPL5, RBBP6, IPO13, IARS2, RPS3, PMPCB, HNRNPU, COPS3, SAP30BP,
ARCN1, GTF3A, RPE, UBR4, NOP2, PPP2CA, CRKL, ANAPC4, PYROXD1, NSMCE1, DYNC1I2, IARS1, MOCS3, NOL9, YKT6, POLD1, ZMAT5, EXOSC4, TBCA, MCM2, MVD, CAPZB, RFC5, USP36, LETM1,
NOB1, PHB1, PES1, PPAN, ZNHIT2, HEATR1, RPL32, PCBP1, MDN1, RTCB, ECD, RPS17, RPS12, NOC3L, NCAPG2, RPL26, FERMT2, WDR75, URI1, ELP2, HNRNPC, NCAPH2, PSMG1, NUP205, RPS27A,
COG3, MMS19, CDK9, EIF3M, PDAP1, SBDS, INTS1, ST20-MTHFS, HNRNPH1, GTF2B, KTI12, NCBP1, SNRNP35, SF3B1, TUBG1, RPN1, MED17, GNB1L, ECT2, ATP6V1G1, QARS1, CENPK, MRPL33, MIS18BP1, RBBP4,
UFM1, MED4, WDR73, TERF2, TARDBP, SEH1L, CPSF2, POLR2K, HSPD1, POLR2G, TRAPPC4, SPC25, COPE, MFAP1, PPA1, PKMYT1, TOP3A, ILF3, ATF4, WDR3, RANGAP1, TTC27, TRIT1, HMGCS1, TANGO6,
CHMP2A, UNC50, EEF1G, EIF3G, NOP10, PABPC1, AQR, NR2C2AP, NVL, ERH, RPLP1, SEM1, NSMCE3, MTOR, PABPN1, INCENP, KRI1, LSM3, NUP133, GTF2E1, POTEG, PSMD13, CDC37, CACTIN, EIF2B1,
CHERP, FDXR, ACTR6, HSPA5, KAT8, POLR1F, COPS4, RPL15, TOP2A, EEF1A1, DHPS, YEATS4, EXOSC6, PSMB2, UBA2, PTK2, RAD17, AFG3L2, RPL7A, ELP1, HSPE1-MOB4, SNW1, MCM3AP, TRAPPC3, INTS5,
VHL, MPHOSPH10, CWC22, VPS28, CDC7, PTPMT1, MED22, PSMC6, VMA22, CHCHD4, PMF1, ABCE1, SENP6, URM1, NAA50, RRN3, TMED2, POLR3F, PLA2G10, GCN1, DNAJC11, CDT1, PRELID3B, SRP72, CNIH4,
RBM8A, SMG6, MAT2A, RRS1, MAGOH, ROMO1, PAXBP1, DCTN6, RPAP1, HIRA, DSN1, CCT8, PCID2, IPO7, NAE1, SNRNP27, TNPO3, WDR12, MCM6, CTNNBL1, SART3, CCT5, EXOSC5, PPP1R8, COPS8,
EPRS1, WDR7, THG1L, DHFR, CSTF3, CRNKL1, COG7, LCMT1, DOHH, RPS14, SCFD1, CIAPIN1, MRPL21, THOC7, CINP, TUT1, EP400, USPL1, METTL3, SUPV3L1, TBL3, MED6, GTF3C6, HDAC3, MED9,
SNAPC3, PELO, KIN, SNAPC4, METAP2, TRAPPC11, GEMIN6, SNRPC, TRAPPC8, NMD3, SMC4, ACLY, PPP1R10, PSMC2, CKAP5, VARS1, RPS18, BYSL, ARIH1, EIF5A, CHMP4B, GRPEL1, SON, TTF2, PSMB7,
GMPPB, NIFK, RPL31, PGAM1, TICRR, MED26, FCF1, EIF6, GTPBP4, PSMD6, MNAT1, EIF3D, SNF8, TMEM258, BORA, EXOSC2, TUBGCP4, RRP1, CHORDC1, SRSF11, CTDP1, CTU2, CUL2, NKAPD1, DARS1,
IK, RPL23A, SF3B2, EIF2B3, UPF2, TIMM13, LSM4, NUF2, UBE2I, TAF8, RPL37A, NUP62, RPS15, NOL6, MCL1, TELO2, DDX20, UBE2M, TUBGCP5, SUPT16H, ATR, RPL35, NDUFAB1, DCTN2, RPTOR,
RPP14, RAC1, EMC1, ANKRD49, PI4KA, GRWD1, TAF5, EFTUD2, FARSA, HNRNPM, NDOR1, NXF1, WWTR1, TTK, DNAJA3, VIRMA, TRA2B, NAPA, MED1, VPS51, WARS1, CHMP5, TTI1, THOC3, PSMD1,
DDX42, SYF2, EIF4E, AURKA, CDC6, BRIX1, SHQ1, H2BC11, SUGT1, FOXD4, UFD1, UBC, SNRPG, MEPCE, NSL1, GFER, TMA16, CDC73, ILF2, RPN2, SMC3, EIF2B2, DDX51, EIF3F, RBM17,
DIS3, SNRPD3, INTS4, SYMPK, STX5, TXNL4B, RNPS1, NHP2, ACTR5, MSTO1, EXOSC10, SNUPN, GNL2, RPS23, ZW10, PNN, ACTR10, GTF2H4, PPP1R7, ELAC2, SRCAP, POLR1B, HAUS6, KCMF1, LSM6,
RTF2, CCDC86, SRFBP1, RAD51D, METTL14, WTAP, MRPL49, TAF10, SRSF1, SNRNP70, EMC6, NUBP1, UBA3, ZNF207, GEMIN4, PFDN6, SSRP1, RFT1, ZBTB35, DR1, WDR70, RBM39, ESS2, ATL2, EBNA1BP2,
AHCTF1, ITGAV, TSEN54, CCT6A, ERCC2, MARS2, DDX59, RBM48, RPS3A, CCNH, PPA2, RPA2, PPP6C, VMA12, EEF2KMT, CHMP7, PRPF40A, SPCS2, EIF2B4, MCM3, RBM19, USP8, NOP9, DDX23, NUP88,
METTL1, TAF7, GFM1, PLK4, UBIAD1, SACM1L, PTPN23, THOC1, LTV1, NLE1, SOCS3, ZNF559, PSMD2, ATP5F1B, MFN2, FNTB, TBCD, GTF2H1, ESF1, MED18, POLR2F, SPRTN, KATNB1, NPAT, ALG14,
ANAPC13, TLN1, MRPS11, GET3, RBBP8, TTC4, RPS5, HJURP, INTS7, VPS13D, ENO1, SRF, TOPBP1, NUDC, PWP1, RBMXL1, RPAP2, POLR3E, MRPS23, MEN1, GJA3, NFRKB, NUBP2, DPH6, TRAPPC5,
PRKRA, GPI, JAZF1, MIS12, NUP160, CLP1, INTS2, ZC3H8, CCNK, ATP5F1D, DOLK, CWF19L2, SRRM1, LSM11, SGO1, SMN2, ANAPC1, UBA5, NPLOC4, MTPAP, DCTN3, POLD2, EMC4, NELFA, MRE11,
TUBGCP3, TRMT5, NRBP1, NCAPD2, TPR, PSMG3, TUBB, TSLIG3B, TPT1, SRP68, SF3A3, ARF4, CMTR1, MRPL57, MRPL10, GPS1, RPS7, SEC61G, SETD1A, UTP23, FNTA, TOE1, RPL36, PIK3C3, EIF4B,
CRLS1, GTF2E2, IPO9, DNAAF10, NUP214, ATP5F1E, NSA2, MRPS6, NFYB, H2BC14, NAA15, AASDHPPT, PSMC1, STRAP, INTS8, RPS2, PPP1R2, CCDC59, POLR3C, WDHD1, ADAT2, HMGN2, WNK1, PPP1R11, RPL38,
PPRC1, HAUS4, HYPK, POP7, NOTCH2NLA, PPP1R12A, DDX18, INTS6, POLR1E, DNM1L, TARS2, U2SURP, ATP6V1E1, INO80, RIC1, RTRAF, COG2, SMC6, KDM8, SKIC8, H2BC4, CMPK1, LSG1, BANP, DENR,
TUBA1B, E4F1, POP1, GTF3C5, CENPT, LSM5, PSMD11, CNOT1, ADSL, ZBTB17, DIDO1, COASY, ARFRP1, SIN3A, CPSF6, FASN, ACTR8, 729574, KRTAP5-7, OSTC, MRPS21, FMC1-LUC7L2, TAF2, RPL6, ICE2,
CYCS, DDOST, RPF2, PFN1, CFDP1, AQP7, AFG2A, CSNK1A1, CDC40, PPIE, MED28, SOX10, EIF3H, NUP98, YBX1, PAF1, HEMK2, POLR1H, SRP9, RIOK2, RAD51, MED7, VMP1, AHCY, EARS2,
SASS6, TIMM29, NOP14, CENPH, CENPA, CUL1, PSMB1, SKA3, CTU1, EIF2AK4, PPP2R2A, MRPL39, COG1, ING3, PRPF3, BOP1, ZNF492, TMED7, YPEL5, NRDE2, RPL17-C18orf32, RBAK-RBAKDN, NUP155, UTP11, HUS1,
FAM86B1, CTR9, KRABD5, ANKRD20A2P, DDX27, ISCA2, EMC2, DDX24, PREB, TTI2, CDAN1, SART1, PPIL4, PDS5A, DDX6, BRD2, MLST8, POLA2, NOPCHAP1, RPAP3, DCLRE1B, ANAPC5, MRPL18, XRCC3, H2BC13,
CDCA5, ASNS, TP53RK, KANSL3, NUP107, ZNHIT3, TAF1B, ARGLU1, CFAP20, SMARCB1, ORC1, ZSCAN20, SFSWAP, XRCC5, ATP5MF, MYBBP1A, ZNF317, EFL1, H2BC6, PDCD7, CHCHD1, SEC63, FXN, TSPYL5, CCNA2,
PTPA, DNAJC8, H2AX, CHMP3, GTF3C1, FAM25G, MRPL38, DHX9, BRF1, NOL12, HNRNPL, SPDL1, COG4, CEBPZ, GTF2F2, VPS35, NBPF3, TRAIP, NDUFS5, MAD2L1, HSCB, RPL34, HAUS8, EXOSC3, WDR24,
NOL11, THAP11, DDX11, RPS27, POP4, MRPS14, PPIH, RPS21, PDPK1, SLC25A3, GTF2H3, HAMP, REV3L, ZWINT, MRPS24, WDR48, NAA20, PPARGC1B, ZC3H18, CDK2, NELFCD, INTS12, ATP5ME, TTC1, PNPT1,
TOMM20, SRPRA, TIPIN, INTS14, RNF4, GTF3C2, KDM2A, TIMM44, TOP1, UQCRH, MRPL27, SEPHS1, UTP3, PTCD3, RAD51C, MCMBP, NSMCE2, COPS2, TUBE1, SEC62, SKP1, BUD13, MRPL4, MRPL12, BDP1,
TUBA1C, TICAM2, WDR33, SF3B6, MRPL16, FBXO5, GBF1, EPC2, ARPC3, KAT5, SDC1, ZNF335, TIMM23, UTP18, ADAT3, ORC5, UPF1, ZNG1B, PLRG1, SCAP, OGDH, TIMM9, TSG101, ATXN7L3, PARS2,
RPL28, H2AC20, ARPC4, RAD1, CCND1, MRPL43, GTF2H2C, SUGP1, TGS1, PPIA, WDR4, NUP54, LRPPRC, BAP1, CD2BP2, SOD2, BRAT1, GOLGA6A, CDK6, LARS1, ACIN1, PPY, PRPF4, SEPHS2, ZNHIT6,
TPX2, TSEN34, UBAP1, GET1, TFIP11, EXOSC7, COG6, METAP1, UCHL5, POLR3D, MRTO4, NFYC, HAUS3, OR7A10, TEDC1, THOC5, PRDM10, STRN, CCAR1, EIF4G1, CRTC2, RPP38, SDHD, CWC27, RPL36AL,
PPP1CB, EPN3, DHX36, SNRNP40, ZNF574, RSRC2, SSB, RGPD6, CHMP1A, FIP1L1, HSD17B12, DNTTIP2, NOP53, TSEN2, ELP4, UTP25, RRP7A, OR4F4, NAA25, TAF4, RHOA, RRP15, YAE1, TFRC, IPO11,
ABCG1, EXOC3, SGF29, TUBB8, LENG8, NPIPA5, TKT, SMC5, PRKRIP1, VRK1, TRMT61A, DPH2, RNF168, KRTAP4-2, MRPS12, PPIL2, MRPL15, HSP90B1, PDE4DIP, TBCC, MED21, CEP192, BRCA2, RMI1, MRPL41,
RCL1, USP10, ZFP90, PGP, ASF1A, PSME1, CHTF8, HMGCR, MRPL53, CBLL1, ZNHIT1, TFAM, NCAPH, TXNRD1, PSMD12, MRPL28, MZT1, AAMP, NCKAP1, UFL1, MBTPS1, DLG1, RIOK1, SMNDC1, MRPS5,
DDX21, INTS15, SLC35B1, ORC3, ST20, POLE3, SRRT, ALG1L1P, POLRMT, VEZT, RINT1, MIPEP, PHAX, WDR25, SUPT4H1, TEDC2, GEMIN7, NOM1, HMGA1, ALYREF, USP39, CDK4, INTS13, TADA2A, STT3B,
TERF1, BRD4, PNKP, PDCD5, DNAJC9, COX5A, RARS1, GEMIN2, UNC45A, NUDCD3, MRPS35, LSM10, C9orf78, ZNF382, ABCF1, VPS37A, UBA52, ANAPC15, UBE2L3, DPH1, ASB4, MAP3K7, ETV5, TAF12, TEX10,
STX18, DNLZ, AKIRIN2, OR1J1, RARS2, TSC22D2, SUDS3, UBE2G2, COX17, FAF2, COX7C, CTDNEP1, CDK11A, SNAP23, ATP6V1D, SYT1, YJU2B, TAF1D, TPRKB, TMED8, PSMC4, CENPP, LAMTOR4, MRPL20, EGLN1,
DUSP28, DNMT1, HARS2, CCT7, CARM1, IFITM2, ZNF442, PGLS, METTL17, COG5, PHF12, KLC2, RANBP2, WSCD2, SRP19, SPCS3, KNTC1, SARS2, MRPL45, ZFP69B, H3C13, LAMTOR2, TFB2M, RPF1, MST1,
GOLGA8K, MGAT1, VDAC2, PRORP, YTHDF2, EIF2B5, CCNB1, ATP5F1C, KANSL2, NPM1, H2AC18, KDM4A, NPIPA1, OR1D2, RBM28, ANKRD11, NDUFB4, RBM42, OR2T3, RCC1L, TDP2, DLG5, ATP1A1, BRD8, COG8,
AHCYL1, BARD1, AGAP6, RNF40, GNL3, DRAP1, NAA35, SPDYE1, KDSR, URB2, QRSL1, MRPS9, H2AZ1, BRK1, UBE3D, TPP2, MRPL23, LAMTOR1, DDX1, UTP6, BCAR1, NDUFS8, USP7, COA7, TAF1A,
PISD, LRRC37B, AATF, ILK, HECTD1, TSFM, UBE4B, NDC1, CEP131, TLK2, TBC1D3B, GALP, LINC03124, GSTT2B, OTOP1, SP2, GTF3C4, GGTLC2, ORC4, TMEM82, CXCL14, KNL1, ZNF254, GOSR2, SMG5,
TAF3, LRRC37A3, PPAN-P2RY11, ATP6V1C1, H2AC12, NPB, RNF8, ZNF407, STT3A, CFLAR, DDX46, ATRIP, DICER1, SHOC2, WDR83OS, NBPF11, TNNT2, PKN2, RNF31, SRSF10, NUP35, DPY19L2, ASF1B, POLR2H, OR7D4,
OR11H1, CCDC174, IFITM3, ACTR3, HSPA14, DYNLL1, GOLGA6L1, ZCCHC9, RAF1, APC, MRPL32, MRPS16, EXOSC1, FTSJ3, ZNF236, H1-4, PC, DDX19A, MTRNR2L8, SURF6, MIOS, NUCLEOLIN, RPSA, FDX2, GTF2A1,
RBM4, ICE1, AHR, DPH5, XRN1, CENPE, PPM1E, TMSB10, ZNG1C, ATP5MG, PRPF18, VPS72, GABPA, SRRM2, CTPS1, BCLAF1, VPS41, MTG2, MYH9, RNASEH2C, EXOC4, TIMM22, TFAP2A, HLA-C, MRPL13,
ZNF676, DET1, ZC3H10, C19orf25, EWSR1, H3-3A, MRPL35, CTBP2, RPL7L1, MRPL46, LIMS1, CMKLR1, MRPS7, CLSPN, MRPL54, CNN2, SNIP1, ARPC2, CFD, RTTN, SEC16A, GLRX5, ATP6V1H, BRCA1, SDAD1,
BNIP1, CHGA, CCP110, C19orf53, AARS2, ERCC3, ISG20L2, XPOT, IFT70A, EIF3L, RPS10, FNBP4, POC1A, MED10, PSMD8, MRPS25, NOL7, OR4K1, COQ4, LARS2, OST4, H2BC15, DOLPP1, RNF14, GAK,
H2AC13, TSLIG1, SLC2A1, GLE1, WDR26, COP1, HERC2, LCE1C, POTEC, BUB1, ANAPC10, INS, UBE2Z, UROD, PMM2, MRPL17, DPM2, PLEKHG3, MCRS1, SMARCE1, WDR46, PDCD6, RPL30, GABPB1, SCD,
STIL, MRPL34, AP2M1, VARS2, NBPF15, FDPS, RUMY2, THAP12, TUBGCP6, AGAP5, RNF20, CS, MRPL55, ZNF763, SEPSECS, GPHRA, DDX19B, SERBP1, TACC3, POLG2, STAT5A, NASP, DPPA5, CHD1, PPP1R15B,
RFFL, SAMM50, COX5B, RRP9, GTF2H2, ESPN, NOL8, SRSF6, KMT2D, ZNF143, SETD5, MCM10, GOLGA6L6, SOX9, ELMO2, MRPL2, NDUFA6, ABT1, NUCB1, NOC2L, NAA40, OR51E1, OSBP, BPTF, SLC7A8,
SNRNP48, OR4N2, SMARCA4, NEMF, RNASEH2A, NDUFB7, HNRNPCL1, DOCK7, YY1, VPS29, RPS19BP1, ZNG1E, CCND3, NELFE, NDUFB6, NBEAL1, FOXL2, PYM1, TBC1D3F, TADA3, KRT10, RB1CC1, RPL13A, OR1E2, NAF1,
WDTC1, EEFSEC, LSP1, TBCE, FGF10, DCTN4, TFAP4, PIK3R4, DDX5, PSD4, NSMCE4A, CDK12, BCAS2, MRPL48, SLC39A10, KIFC2, EIF5B, OGFR, CENPL, CENPS, H2BC18, PTCD1, GMPS, ETFB, PALB2,
GTF2F1, PPP4R2, ITGB7, PCYT1A, KAT7, MRPL3, BTF3L4, POGZ, ADRM1, MYO1H, LURAP1L, RTF1, SPATA31A6, FZR1, CEP152, MIMS1, TAF13, QRICH1, ARMC6, TEPSIN, LEO1, SMARCA5, SUCO, DMRTA2, HTR7,
DIMT1, CHCHD3, AURKAIP1, FBXO42, COXFA4, PPIAL4G, OR8D1, UQCRC2, SLC25A26, EIF1, SYVN1, SAMD4A, NSUN4, RPRD1B, NAGLU, FAM32A, NPEPPS, PRODH, CORO7-PAM16, TMED10, KANSL1, NDUFAF3, HNRNPR, EDAR, SDHAF2,
LAMTOR3, DPM3, NDUFA11, ZBTB7A, RMND5A, MRPS31, TMEM240, CYC1, MRPS27, SRPRB, SGPP1, ICMT, KCNC3, PSTK, HAUS2, MED25, LOC7795, EIF3J, TWNK, OR5K2, BET1, RRAGA, POT1, TFPT, RBM15,
CRAMP1, MRPS18B, RPL41, CNOT2, DEK, RICTOR, MRPL47, JTB, SRSF4, EXOSC9, INTS10, MED20, ARHGAP11A, UQCRB, EIF4G2, OLFML3, TMEM132A, MOG, CUL3, ALG12, GTF3C3, CENPC, SEC61B, TMEM41B, C1D,
FKBP3, JMJD6, AMD1, SKP2, FRG2, CYFIP1, CEP68, DSCR4, COX15, DCPS, ATP5F1A, DDA1, SPDYE2, ATG9A, SUMO2, LTB4R2, ARID3A, OR7A17, OR2M3, TUBA4A, C1QBP, TUBD1, POTEI, HSF1, XPO5,
H2AC6, MICOS10, POMP, DERL2, STON1-GTF2A1L, NUP153, EPOP, WHAMM, ARHGAP11B, EDC4, UGP2, KIF14, HOXA13, REXO2, INO80B, SLC25A1, PUM1, ZRANB2, PTBP1, FPGT-TNNI3K, GLMN, NUMA1, TIMCC, TFAP2C, SLX1A,
SCO1, ACACA, ALG8, H2AC4, PNISR, PPM1G, RGP1, ATP5PB, YWHAZ, KRTAP5-9, DLG4, OGA, GRSF1, EXOC5, KLHL11, DDX52, NDUFB3, PDK2, IPO5, HCRTR1, MEAF6, POLG, MATR3, OR2T5, ZNF506,
CCDC6, EAF1, OPA1, NDUFS1, MRPL19, PNO1, SSBP3, EIF2S2, NDUFA8, CLASRP, ACOT12, TNS3, C1orf216, IFNLR1, DHFR2, HGS, TRMT6, POLE4, MRPL37, NDE1, ZNF728, MRPS2, VEZF1, MRPS22, FASTKD5,
PRRC2A, CFAP410, H3-5, CHCHD2, MAP2K7, GYS1, RPL29, POTEH, KMT2B, MYADM, BOLA2, UFC1, STRIP1, CCDC144NL, MOK, C1QTNF4, FH, PPP1CA, XYLT2, GSDMA, MED29, THOC6, OR2T29, AAAS, CAPS,
LMNB1, TBX2, MRPS26, GOLGA8N, TUBA1A, HOMER3, RANBP3, TMEM208, YEATS2, FARS2, CWC25, MKNK1, KIF18B, UQCRFS1, RSU1, NDUFB8, CD101, GCFC2, RPIA, MTRNR2L1, CSNK2A1, TMEM200B, PLEKHN1, MITF, NDUFS3,
OVGP1, NDUFA10, ANKRD54, PRODH2, ACHE, ARL4D, DDX28, COX6C, H2BC3, NDUFB10, CCDC144A, GPR61, MINDY2, TUBA3D, DNAJB12, MAX, MARK2, SDHB, CXXC1, NUPR2, KRTAP4-7, UBE2H, BCL2L1, NDUFA9, MRPL51,
UFSP2, DNAJB6, DXO
